Gene list: BB-86-BE39_1uM
Species: Homo sapiens
Database: Harmonizome dataset NIBR DRUG-seq U2OS MoA Box Gene Expression Profiles
Description: Dose=1uM, Colchicine, Tubulin Polymerase Inhibitors targeting TUBA4A, TUBB2A, TUBA1A, TUBA1B, TUBB3, TUBB4A, TUBB4B, TUBB1, TUBB6, TUBA1C, TUBA3E, TUBA3D, TUBB, TUBB8, TUBB2B, TUBA3C, TUBG1, TUBG2, TUBD1, TUBA8 (Novartis, 6167)
Link: https://pubchem.ncbi.nlm.nih.gov/compound/6167
Set type: drug perturbation
Association: gene-drug perturbation associations by differential expression of gene following drug perturbation
Measurement: gene expression by RNA-seq

Increased expression (353):
MT2A ATP6V0B TAGLN KRT17 CDC20 UPP1 CCL3 TIMP1 ZNF593 HRNR KRTAP2-3 PFDN2 SDC4 SMAGP BCL2A1 CSRP1 KISS1 IL24 TM4SF1 PHLDA2 PLAUR SPHK1 INSL4 KRT34 CD63
ARFGAP1 PLEC LINC02762 MAPKAPK2 HMGA1 SSR3 RANGAP1 IRAK1 TOMM40 PPIF BUD31 EFHD2 IL11 KIFC3 PDLIM4 MFSD2B KRT18 KLF16 GADD45GIP1 PRR9 COTL1 SEMA7A HGS RPS19BP1 ARPC4-TTLL3
OCIAD2 MRPS34 PHC2 MAP2K3 PLOD3 CLIC1 GSTO1 CORO7-PAM16 MAP7D1 ITPA C11orf24 MTCH1 WDR46 CIB1 RHOC CLMB AUP1 OSBP2 YIF1A SLC52A2 TIMM13 SLAMF9 EXTL3 TSPO CD44
ADRM1 ZYX SPOCD1 PIEZO1 GSTP1 GUK1 FOSL1 NAA10 MICALL1 CLTB RHOF RNF145 PPY NME1 NOP16 SAA2 GLIPR1 PFN1 PCSK7 UBALD2 MRPL21 FOXD1 KRT15 IMP4 RPS15
TGM2 DUSP12 DCTPP1 MT1B MYL9 PTRH2 USP36 ZNRD2 PSMB3 SPNS1 UCK2 TMEM147 SYTL3 PSMD2 FAU CDC34 EIF6 DVL1 SNRPB LSM7 COMMD5 NANS LRRFIP1 SSR4 CTTN
TRABD CANT1 GRAMD1B ARHGAP22 TMED3 B4GALT2 QSOX1 PXDN EXOSC4 LAMA1 CSNK1E RNASE1 CD59 RUVBL2 MYDGF TMBIM6 IL18 ZNF598 EMILIN2 WDR1 BOP1 TRAF1 IMPDH1 ARPC1B UBB
CIAO2B LGALS1 ARID5A JMJD6 PIM3 TPM2 RNF181 MAPKAPK3 TRPM2 VGF TNIP1 PYCR1 SLC3A2 EIF4EBP1 ATOX1 SH3GL1 NCLN MFGE8 ZNHIT1 EIF3K IFRD2 DRAP1 MRPL41 ETV4 EIF3G
SYNGR2 DMBT1 RAC2 CDC42EP1 HBEGF NFASC NFKBIE RPS2 FGF5 VPS4A YKT6 YDJC ATG101 ALG3 TXNL4A POLR3D NPDC1 EIF5AL1 BAK1 LRRC59 MT1H NR1H2 CORO2B SEC61A1 MGLL
S100A6 RRP7A ARC SERPINB2 PLOD1 TRIB3 MZT2A PPP1R14B NELFB SURF4 HSPA8 KCNH8 NOSIP SMTN GPSM1 NLRP3 RPL18A EPHA2 LAMTOR1 RIPOR1 AURKAIP1 RRP12 ACTG2 HLA-E BIRC5
PEA15 CYSTM1 ITGB5 PES1 ATF4 RELB GPR3 HPCAL1 TPD52L2 MAFF PSMA7 NDUFC2 IL6R NDUFB7 AAMP CAMK2N1 RPL8 ANTXR2 MLF2 CD81 SSR2 SLTM CSNK1D MAP1LC3B2 ITGA5
PPP1R15A IER3 LETM2 SLC39A13 DNMBP MTMR14 SRMS TNFRSF12A SSBP4 ATP5F1D SEPTIN9 POP7 C8orf33 P4HB UBE2S ITGA3 MRPL52 PSMB6 LMNA PI4KB CCNI PRMT1 RELT CCL20 DUS1L
MAZ TNIP2 SCO2 MAGI1 KCNMA1 CHID1 TMEM171 TMBIM1 FGF1 TOR4A KCNK5 SLC25A39 TMEM259 AP2S1 KIF2C TNFAIP3 CCDC86 G0S2 CDH4 GRWD1 DNPH1 COL13A1 TADA3 PRELID1 HSD17B10
KCNG1 ISG20 SIRT2 RPS9 SCYL1 HMOX2 RAB35 TOX4 GDPD5 ATAD3B YRDC ARMC6 RPLP2 ITM2C POLR1E PTTG1 RPL18 GRINA LRFN4 SZRD1 TRAP1 TUFM KDM7A RPL35 TOMM34
PLK1 PPIB NF2 CMTM3 ETNK2 DUSP7 DUSP5 MZT2B TROAP ASL NR4A3 TAGLN2 SLC27A4 MYL12B PLIN3 DCBLD2 CD274 WDR13 ALPL NOTCH1 PSMG3 ABL2 COPE SNU13 TBCB
SLC5A6 SH3BGRL3 FRMD6

Decreased expression (222):
TUBB, DHRS2, MCM6, TMSB4X, PCLAF, TPM1, ID1, CLPTM1L, LOXL4, TUBB4B, EDN2, RRM2, MAGED1, BMP4, PLCXD1, GINS2, ZNF404, MCM3, TUBA3C, STMN1, MCM7, WDR76, HSPA1A, PDLIM1, TRIM16,
MN1, TCEAL2, BEST1, TOP2A, ACKR3, NFKBIA, ARHGEF40, CYB5A, PLAC8, DUT, TYMS, TMEM37, CALM2, CXCL14, ZKSCAN2, RHOBTB3, DIS3L, MCM5, TMEM106C, PCLO, COL1A1, NDN, HAPLN1, AKIP1, F2R,
CBX4, ZXDB, GADD45B, ANXA10, TUBA1C, AMIGO2, HPS4, SSBP2, NOTCH3, HNRNPDL, FKBP9, CDKN2C, GSTM4, KCNJ3, HSD17B4, TUBA1B, TMSB15B, E2F1, ANXA8L1, RUSC1, UCP2, CTSL, ALOX5, DNMT1, HRCT1,
HNRNPD, KREMEN2, SOX4, SSC4D, XPO1, UXT, MAGEF1, TUBA1A, SLC38A2, GTPBP3, AHNAK2, VMP1, DSN1, RMI2, PPM1D, FAM111A, NEFL, PMEPA1, NAP1L1, KANK2, SCX, RNF187, APOBEC3B, EHD2, E2F2,
CIRBP, S100A10, PRIM1, CNPY4, GABARAP, FTH1, NXN, CPA4, SMAD7, SVIP, SMAD6, RBBP8, CUL4B, NPC2, ARL3, NREP, IFT22, RPS4X, NDUFS2, FXYD6-FXYD2, VAMP1, TUBB2B, HR, SERPINH1, COL16A1,
CROT, KRT10, PRAME, HBP1, XPC, TPGS2, WNT11, TOR3A, HNRNPA2B1, TUFT1, ACAA2, CAV1, ARL6IP5, PLK2, PXMP2, SERTAD4, LRRN1, TNFSF9, RCOR3, HADH, GCLM, IDH1, KTN1, SHOC1, MOV10,
TRMT5, SRSF2, MELK, TAF9, KLHDC2, ASH2L, SYNPO, SENP1, SIVA1, DDB2, KAT14, BEX3, GSN, CREB1, CLDND2, THUMPD2, GINS4, ABLIM1, DDIT4, SLC25A15, FOXO6, SETMAR, LIN52, FOXS1, TEF,
MTHFD1, OLFML3, PARD6G, SPRTN, EPB41L5, FAM47E-STBD1, C1orf198, TUBA4A, CDC42EP3, ATP5IF1, MSH6, CREB3L4, MATN2, GLO1, RBBP4, BROX, GNPAT, PCYOX1, QSER1, FANCF, ATP5PB, ARL4C, PPIC, PAPSS1, ANP32B,
FOLR2, LOC102724023, DERA, BABAM2, MXD3, ZFHX4, SKIL, TMEM200C, KRT80, KMT2E, CDC6, CBX5, PRR36, TUBG1, ITGB3BP, CALM1, FEN1, MAB21L4, TRIR, CRIP2, MPP7, CCNL2
